# Pias1 Null mutation (IFN-beta agent treatment, 2/4 hours) mouse GSE1552 sample 1377

Organism: Mus musculus
Source: Enrichr library Gene Perturbations from GEO
Set type: genes differentially expressed after knockdown, knockout, mutation or overexpression of the named gene
Resource: http://www.ncbi.nlm.nih.gov/geo/

Up-regulated or higher (403):
A530040E14Rik, Acaa2, Acod1, Actg1, Actr3, Ahcyl1, Ahnak, AI413582, AI607873, Akirin2, Akr1a1, Akr1c13, Akt1, Anp32b, Anpep, Anxa2, Anxa5, Ap3d1, Apobec1, App, Arf1, Arf4, Arhgap45, Arhgdia, Arhgdib,
Arl6ip1, Arpc2, Arpc4, Asns, Atf4, Atp1a1, Atp1b3, Atp5c1-ps, Atp5f1c, Atp5po, Atp6v0c, Atp6v0d1, Atp6v1a, Atp6v1d, Atp6v1g1, AW112010, Bach1, Bak1, Basp1, Brk1, Brox, C1qa, C1qb, C1qc, C3,
Calm1, Capza1, Casp1, Ccl3, Ccl7, Ccna2, Cct7, Cd53, Cd63, Cd74, Cd99, Cdc37, Cdc42, Cdc42se1, Cdc42se2, Cdkn2d, Cebpd, Cfl1, Ch25h, Clcn7, Cltc, Cmip, Cmpk2, Colgalt1, Commd1,
Copa, Coro1a, Coro1c, Cotl1, Cox18, Cox5b, Cpne3, Cpsf3, Cpt1a, Cs, Csf3r, Csnk1g2, Csrp1, Cst3, Ctnnb1, Ctps2, Ctsa, Ctsh, Ctsk, Ctsz, Cuta, Cxcl10, Cxcl9, Cyba, Cybb,
Daxx, Dazap2, Dbnl, Ddx39b, Dek, Dscaml1, Dync1h1, Dynll1, Eef2, Ehmt2, Eif1a, Eif2s1, Eif3c, Eif4a3, Elavl1, Elob, Eno1b, Erh, Etf1, Evi2a, Ewsr1, Fam120a, Fcgr2b, Fez2, Fkbp2,
Fth1, Fxyd5, Gabarap, Gas6, Gba1, Gbp2b, Gbp3, Gbp7, Ggh, Glipr2, GM2397, Gm7367, Gnai2, Gnai3, Gnb1, Gnb2, Gpr137b-ps, Grina, Gsk3a, Gspt1, Gtf2f2, Gusb, H2-K2, H2ac6, H3f3a,
H3f3b, Hal, Hck, Hcls1, Hexa, Hif1a, Hint1, Hk1, Hmgn1, Hpcal1, Hsd17b11, Hsd17b12, Hsp90ab1, Hspa5, Idh1, Ifi203, Ifi211, Ifi35, Ifit1, Iigp1, Il10rb, Il6, Ilrun, Inpp5b, Irf1,
Irf5, Irf8, Irf9, Isoc1, Itgb1, Bri3, Jpt1, Jtb, Kdr, Klf6, Kpna3, Lamp1, Lamtor4, Laptm4b, Larp1, Ldha, Lgals9, Lilrb4a, Tgs1, Litaf, Lmo2, Lmo4, Lrp10, Lsm4, Lsp1,
Lss, Ly6a, Map2k4, Mapk14, Mapkapk2, MARC2, Marchf5, Marcksl1, Max, Mcfd2, Mcm2, Mcoln2, Mdfic, Mfsd1, Micos10, Mlf2, Mmp13, Mmp14, Mmp8, Mob1a, Morf4l2, Mrc1, Mrfap1, Mrpl27, Ms4a6c,
Msn, Msrb1, Mt1, Mt2, Psap, Mx1, Myh9, Nagk, Nampt, Ncf4, Ndufs2, Nek7, Nfe2l2, Nfkb1, Nhp2, Nop10, Npc1, Npepps, Npy, Nucleolin, Nutf2, Ogfr, Oxct1, Pcbp1, Pcdhga10,
Pcna, Pdha1, Pdk3, Pgap2, Pgm2, Pkp4, Plbd1, Plcg2, Plin2, Pomp, Ppp1r15b, Ppp2r1a, Ppp2r5a, Prkcd, Prpf8, Cap1, Psma2, Psma3, Psma4, Psma7, Psmb10, Psmb3, Psmb6, Psmb8, Psmb9,
Psmc2, Psmc6, Psmd4, Psmd5, Psmd7, Ptbp3, Ptma, Ptms, Ptpn6, Pum2, Qdpr, Rab24, Rab5a, Rab5c, Rab7, Rab8a, Rab9, Rabac1, Rac1, Rad21, Ralgds, Ran, Rangap1, Rap1gds1, Rapsn,
Rars1, Rasa4, Rbl1, Rbm17, Rbm3, Rbm42, Retreg2, Rgs14, Rgs2, Rnf10, Rnf13, Rnh1, Rnpep, Rps27rt, Rps6ka4, Rps7, Rragc, Rsad2, Rsrp1, Rtn3, Saa3, Sdhc, Sdhd, Sec61a1, Sec61b,
Sec61g, Sgpl1, Shisa5, Skap2, Slc11a2, Slc25a28, Slc31a1, Slc3a2, Slc6a6, Slc7a5, Slc7a7, Slfn2, Slfn3, Slfn4, Smdt1, Snrp1c-ps2, Snrpb, Snx10, Socs1, Socs3, Xdh, Spdl1, Sqle, Sqstm1, Srsf2,
Ssr3, Stat3, Stmn1, Stom, Stx2, Suclg1, Sumo3, Sun2, Surf4, Susd6, Syngr1, Sypl1, Tagln2, Tap1, Tbrg1, Tcf4, Tcn2, Tgfb1, Tgtp1, Timm13, Tiparp, Tkt, Tmed10, Tmem160, Tmem234,
Tmem38b, Tmem68, Tmod3, Tmpo, Tmsb10, Tnfrsf1a, Tomm7, Tpp1, Tradd, Trafd1, Tram1, Trim21, Trpv2, Tuba1c, Txn1, Txnl4a, U2af2, Uba2, Ube2n, Uqcrc1, Vav1, Vps35, Was, Washc2, Wls,
Wsb1, Ybx1, Ywhah

Down-regulated or lower (197):
Fpr1, Ndufa7, Pnp, Serpinb2, Inpp4a, Zwint, H2-Q7, Cited2, Rpsa-ps10, Atp5f1e, Cd5l, Mpp1, Clec4d, Mpeg1, GM20341, Slfn1, Hmox1, Degs1, Rps16-ps2, Tnfrsf1b, Bin1, Plekhb2, Tpgs2, Plk3, Gpr50,
Tmsb4x, Cd52, Slc25a17, Pkig, Isg15, Rps2, H2-K1, Btg2, Rpl23a, Oaz1-ps, Eif3b, Il1rn, Dusp1, H2-T13, C5ar1, Ccr1, Herc1, Gm6570, Adam8, Pld3, Gm3724, Zc3h3, S100a4, Abca1, Fuca1,
Pla2g7, Gstp1, Laptm4a, Serpinb6a, Tuba1b, Akr1b8, Lpl, Cox7a2l, Nherf1, Rpl36, Ctsd, Ebi3, Gpr137b, Csf1r-ps, B4galt1, Rin2, Pgk1, Rpl5, Smpdl3a, Mthfs, Foxo4, Tpt1, Pltp, Rps3, Rpl7,
Ctsl, S100a11, Slc11a1, Adk, Grb2, Lst1, Igf1, H2-T11-ps, Cox6a1, Eef1a1, Cd14, Rps24, Prr13, Txnip, Itm2b, Ciao1, Gstm1, Ubc, Pttg1, Rpl6, Igf2bp2, Gsn, Plp2, Pdpn, Cox17,
H1f2, Serinc3, Ets2, Ndufs5, Pigt, Rpl3, Rps27a, Fcgr1, Dolpp1, Fpr2, Rac2, Atp6v1e1, Cdkn1a, Tle5, Itgam, Rpl41, Mmp12, Cd37, Kctd12, Rps28, Rnasek, C3ar1, Fxyd2, Actr2, Rpl37a,
Ckb, Glrx, Rps11, Rplp1, Cd72, Ptpro, Cxcl2, Mthfr, Selplg, Esd, Znfx1, Abcg1, Rpl22l1, Prdx5, Capns1, Aldoa, Inppl1, Glmp, Hap1, Hsd3b7, Anxa4, Atp5mj, Arglu1, Spp1, Cox7c,
Sft2d1, Rps6, Rps15a, Gaa, Rps23, Bud31, Tmem165, Ciao2a, Uvrag, H2bc4, Crip1, Rps18-ps6, Serpina3g, Gdpd3, Rpl13, Mfge8, Gbp2, Rhoc, Atf5, Pnrc1, Flot1, Rplp0, Rpl37, Ubb, Cdk9,
Ccng2, Folr2, B2m, Lyz2, Arpc3, AF251705, Stab1, Tspo, Ifitm6, Tpi1, Rpl19, Plac8, Mafk, Actb, Zkscan14, Fabp5, Ifit3, Ccl9, Rps5, Plk2, Prdx1, Ftl1-ps2

Study: GSE1552
